# Ro-28-1675

Organism: Homo sapiens
Source: Enrichr library LINCS L1000 Chem Pert Consensus Sigs
Set type: genes differentially expressed after treatment with a drug or compound
Resource: https://maayanlab.cloud/sigcom-lincs/#/Download

Up-regulated or higher (232):
EIF5, CBS, SEL1L, EIF2S2, FMO1, RASA1, POLR2I, SNAI2, CPNE1, KRCC1, TFDP2, ASL, RMND1, IVNS1ABP, TP53, RWDD2B, HSPA13, AIMP2, COA3, INHBE, CGRRF1, ATF3, GOT1, GFPT1, CHN1,
PTP4A1, PPIE, ARHGEF2, CSTA, COMMD10, EXOSC8, ANXA1, TWIST1, UCK2, ATF4, DKK1, NTRK2, RFC4, FKBP11, VEGFA, TMEM267, USP18, CHAC1, TCEA1, DUSP12, PER1, FGF1, IFI35, GEMIN2, ICAM2,
PCK2, KDM5D, FHL2, IFIT1, CXCL12, ITGA6, NELFE, KLF2, DCUN1D4, ADPRM, ASCC1, ADK, PRIM1, GRAMD2B, CCDC90B, TSC22D3, ADIRF, NUDCD3, IBTK, NIT1, EREG, CYREN, SLC38A1, OXLD1, HAUS4,
ASS1, MCL1, CD69, RABGGTB, DUS4L, PPFIBP2, TMT1A, SPATS2L, WIPI1, CCNA2, SNAPC5, PTPRZ1, HILPDA, PPCDC, TRIB3, MOCOS, THBS1, CRYZL1, CDKN3, CYP2J2, CCPG1, FAM107A, XPOT, TOM1L1, SCRG1,
IFRD1, PDE4DIP, LOX, PSAT1, NMRK1, DDX50, PTX3, EVI2A, APOBEC3B, DMAC2L, CDC20, JCHAIN, STYXL1, KCNG1, POSTN, MAT2B, MBNL2, PSPH, SGCE, RPS4Y1, SNX11, CASP1, RCAN1, CCNB1IP1, ZNF32,
CRISP3, SIRT5, AMDHD2, WASHC4, NUDT6, RPL10, EIF1AY, PHLDA1, RIOX2, GADD45A, ABCG1, TSEN2, GTPBP2, DDR2, ASNS, TSC22D1, GPR171, HAX1, SLC17A3, OAS1, LARP6, SLC7A11, CRYAB, KLHDC2, TMEM176B,
GABPB1, RSL24D1, DDIT3, MYC, MARCKS, HERPUD1, HMOX1, ACTA2, PHGDH, STAMBP, C2CD5, GABRP, PIGP, UPP1, SLC3A2, ENPP2, ATF6, KRT7, SLC7A1, CEBPG, LRRC8D, ANXA3, APEX1, ZNF451, POU2AF1,
NPR3, PMP2, S100P, GBP1, METTL18, STC2, CLMN, ZNF277, TIMM9, ANK2, GRB10, ENOPH1, RRS1, RGS1, MTHFD2, DNAJC10, RHOB, TCP11L1, ZFAND1, DDIT4, LPL, TOX, ADD3, RTCA, C1QBP,
MGAM, LACTB2, POLR3C, FAM216A, MTHFD1, EIF4EBP1, NEBL, CEBPB, PSMG1, IFI44, MRPS33, WDR41, MRPL15, SLC35B1, IFI44L, TRMT11, BBOX1, MRPL58, MRPS16, DNAJB9, AKR1C3, NFIL3, PLAAT3, CTH, S100B,
NUPR1, PRNP, XBP1, ALDH6A1, B9D1, SHMT2, MTRR

Down-regulated or lower (244):
KLK3, ADCY9, CXCL6, PRDX1, INSR, ATP1B1, RBM8A, COL4A1, TGFB1, GLB1L2, NXF1, RDH11, CLEC2B, TFPI2, COL6A1, ALCAM, SPOCK1, FBXO21, MATN2, SERPING1, GEM, CKB, ABCC4, TBC1D9B, ZCCHC14,
TMEM158, TRAPPC3, SPON2, PTPRE, WFDC2, C3, NCAM1, HS3ST1, C1R, UGCG, TUBB4B, GAL, LMNB2, THSD7A, KIAA0040, TENT5A, MAOA, FASTKD5, PI3, MMP10, SPEN, GSTP1, ATP2B4, SLC39A6, DLK1,
SC5D, ST14, CCDC47, EFNB2, PTP4A2, NOTCH2, COL4A5, APLP2, CD74, AKAP8, BMP4, CXCL5, LAMC1, LEF1, CCL2, DEGS1, CCL20, SERPINF1, MAFB, RAP2C, COL18A1, CXCL1, FBXO28, CEMIP2, MAF,
MMP9, RSRP1, GREB1, TMEM45A, ADGRA3, ABHD3, APOD, SLC44A4, FASN, MCUB, RERE, ARL4C, MXRA5, NKX3-1, GPX3, ABHD2, RASA4, NR4A2, ACSL3, CFB, NID1, FGF9, KLK11, DESI2, FAM53C,
GPATCH8, CYBA, SEMA4C, CUX1, ZC3HAV1, PPP2R1B, STC1, FADS1, GLA, S100A10, RGS2, NELL2, CERK, PTGER4, CHERP, DHX9, CDC25A, TGFBR3, FDPS, SQLE, TCIM, KCNN2, HOXA10, TRIB2, TUBB2A,
RBP1, ACKR3, BZW1, LSM5, DHCR7, YTHDF2, KIAA0930, MAPKAPK2, SETBP1, SFPQ, HIC2, CD9, SCD, KIAA0232, FADS2, ACACA, POLR2L, ARHGEF3, MFSD1, EMP3, TNFAIP2, CD46, TMSB15A, AHNAK, CYFIP1,
SYNPO, OLFM1, TM7SF2, QPCT, BAG3, GOLM1, HECA, MSMO1, REEP1, RAI2, SREBF2, LSS, LYPD3, CD93, MEIS1, CTSV, GNAL, KANK1, ACAT2, F2RL1, BHLHE40, BASP1, TGM2, GPNMB, PLA2G2A,
FN1, SLC25A44, AR, ADAMTS1, GALNT2, SHROOM2, IDI1, SLC30A1, CPM, SRRT, COLEC12, TBC1D4, PUDP, SDC2, MEIS2, TM4SF1, LRP5, MMP7, CTSH, ESR1, PLA2G15, IP6K2, ALDOC, HPGD, PDLIM3,
ANKRD10, FILIP1L, ENO2, LBH, DHCR24, STK26, TMOD1, ICMT, IRF8, BTG2, FUCA1, EGR3, SFRP1, SCML1, HMGCS1, EGLN1, CYP51A1, DDX3X, NT5DC2, DBI, LDLR, KCND3, NPC1, ANOS1, PBX3,
HDAC1, ATF5, PANK3, MFHAS1, IL32, TM9SF3, MAP3K11, INSIG1, ALDH1A2, NEDD4L, TOX3, PLAT, TNFSF10, TFF1, LPCAT1, DPYSL3, FOS, PRKACA, PRKAR2B
